# CPC012 HA1E 6H-BRD-K07023879-10.0

Organism: Homo sapiens
Source: Enrichr library LINCS L1000 Chem Pert
Set type: genes differentially expressed after treatment with a drug or compound
Resource: https://clue.io/

Up-regulated or higher (114):
- AMDHD2 (amidohydrolase domain containing 2)
- SMNDC1 (survival motor neuron domain containing 1)
- AP2S1 (adaptor related protein complex 2 subunit sigma 1)
- SNCA (synuclein alpha)
- ARL6IP4 (ARF like GTPase 6 interacting protein 4)
- NSMAF (neutral sphingomyelinase activation associated factor)
- FBXO9 (F-box protein 9)
- CTF1 (cardiotrophin 1)
- DNMT1 (DNA methyltransferase 1)
- F7 (coagulation factor VII)
- TBC1D1 (TBC1 domain family member 1)
- RIMS2 (regulating synaptic membrane exocytosis 2)
- PTK2B (protein tyrosine kinase 2 beta)
- RFX1 (regulatory factor X1)
- CRBN (cereblon)
- SSTR3 (somatostatin receptor 3)
- CPD (carboxypeptidase D)
- HNF4G (hepatocyte nuclear factor 4 gamma)
- PODXL (podocalyxin like)
- PLXNA1 (plexin A1)
- RPA1 (replication protein A1)
- UNC93B1 (unc-93B1 regulator of TLR signaling)
- BCL10 (BCL10 immune signaling adaptor)
- MNAT1 (MNAT1 component of CDK activating kinase)
- SLC22A1 (solute carrier family 22 member 1)
- COQ8A (coenzyme Q8A)
- GPR22 (G protein-coupled receptor 22)
- ADH5 (alcohol dehydrogenase 5 (class III), chi polypeptide)
- ITSN1 (intersectin 1)
- NQO2 (N-ribosyldihydronicotinamide:quinone dehydrogenase 2)
- BAHCC1 (BAH domain and coiled-coil containing 1)
- ETF1 (eukaryotic translation termination factor 1)
- USP15 (ubiquitin specific peptidase 15)
- ERLIN1 (ER lipid raft associated 1)
- HEMK1 (HemK methyltransferase 1, mitochondrial release factors N(5)-glutamine)
- C6orf47 (chromosome 6 open reading frame 47)
- AKT3 (AKT serine/threonine kinase 3)
- ERC2 (ELKS/RAB6-interacting/CAST family member 2)
- CCL25 (C-C motif chemokine ligand 25)
- FBXL12 (F-box and leucine rich repeat protein 12)
- C2CD2L (C2CD2 like)
- PIGC (phosphatidylinositol glycan anchor biosynthesis class C)
- ATP2C1 (ATPase secretory pathway Ca2+ transporting 1)
- CEP83 (centrosomal protein 83)
- B3GALT4 (beta-1,3-galactosyltransferase 4)
- ADAM10 (ADAM metallopeptidase domain 10)
- ASRGL1 (asparaginase and isoaspartyl peptidase 1)
- SLC29A1 (solute carrier family 29 member 1 (Augustine blood group))
- NOS3 (nitric oxide synthase 3)
- SOX11 (SRY-box transcription factor 11)
- SFRP1 (secreted frizzled related protein 1)
- C5 (complement C5)
- SERPINB3 (serpin family B member 3)
- SLC38A6 (solute carrier family 38 member 6)
- GRID2 (glutamate ionotropic receptor delta type subunit 2)
- PLSCR2 (phospholipid scramblase 2)
- DSP (desmoplakin)
- AKR1C3 (aldo-keto reductase family 1 member C3)
- SQLE (squalene epoxidase)
- FLJ42627 (uncharacterized LOC645644)
- MPZL1 (myelin protein zero like 1)
- ARID5A (AT-rich interaction domain 5A)
- JUN (Jun proto-oncogene, AP-1 transcription factor subunit)
- DCAF10 (DDB1 and CUL4 associated factor 10)
- PLXNB1 (plexin B1)
- KIF2C (kinesin family member 2C)
- HSD17B11 (hydroxysteroid 17-beta dehydrogenase 11)
- PLS3 (plastin 3)
- GPC4 (glypican 4)
- ATP1A1 (ATPase Na+/K+ transporting subunit alpha 1)
- ESR1 (estrogen receptor 1)
- PHKA1 (phosphorylase kinase regulatory subunit alpha 1)
- RNASEH2A (ribonuclease H2 subunit A)
- PHKB (phosphorylase kinase regulatory subunit beta)
- RAP1GAP (RAP1 GTPase activating protein)
- RBM15B (RNA binding motif protein 15B)
- BCKDK (branched chain keto acid dehydrogenase kinase)
- COL8A2 (collagen type VIII alpha 2 chain)
- SYK (spleen associated tyrosine kinase)
- PLXDC1 (plexin domain containing 1)
- ARAP2 (ArfGAP with RhoGAP domain, ankyrin repeat and PH domain 2)
- BTF3P11 (basic transcription factor 3 pseudogene 11)
- PAX4 (paired box 4)
- KCND3 (potassium voltage-gated channel subfamily D member 3)
- PRKAG2 (protein kinase AMP-activated non-catalytic subunit gamma 2)
- CCHCR1 (coiled-coil alpha-helical rod protein 1)
- RFPL2 (ret finger protein like 2)
- CABP5 (calcium binding protein 5)
- KRT10 (keratin 10)
- CD40 (CD40 molecule)
- DEXI (Dexi homolog)
- ACSM1 (acyl-CoA synthetase medium chain family member 1)
- PRDM16 (PR/SET domain 16)
- PLP1 (proteolipid protein 1)
- NOTCH1 (notch receptor 1)
- CDH3 (cadherin 3)
- ELK4 (ETS transcription factor ELK4)
- UBE2C (ubiquitin conjugating enzyme E2 C)
- COL1A1 (collagen type I alpha 1 chain)
- IL6ST (interleukin 6 cytokine family signal transducer)
- ABCA4 (ATP binding cassette subfamily A member 4)
- CDHR1 (cadherin related family member 1)
- CYP2J2 (cytochrome P450 family 2 subfamily J member 2)
- UTP14A (UTP14A small subunit processome component)
- ADCY2 (adenylate cyclase 2)
- CEP76 (centrosomal protein 76)
- RPA2 (replication protein A2)
- TRIM13 (tripartite motif containing 13)
- SLC30A10 (solute carrier family 30 member 10)
- NPEPL1 (aminopeptidase like 1)
- ITFG2 (integrin alpha FG-GAP repeat containing 2)
- SPPL2B (signal peptide peptidase like 2B)
- PPP1R14B (protein phosphatase 1 regulatory inhibitor subunit 14B)
- C2CD5 (C2 calcium dependent domain containing 5)

Down-regulated or lower (45):
FGA, BCAT1, APBB2, IFT74, CD27, BBIP1, B4GALT7, HLTF, EGLN1, CDKN1C, ZNHIT2, ADA, MPP3, ZSCAN12, CCL22, ATN1, COL18A1, LYRM1, ZYX, BABAM2, IDH3G, ZNF783, PRY, ACO2, NAP1L1,
KAT7, IPO7, CDC27, NTRK2, ADCK2, ART3, GMNN, COPB2, AOAH, AKR1C1, RPP38, ZSCAN16, GPRASP3, PTPN14, PTPRC, RFX5, CDC5L, KAZALD1, UBE2L6, BLVRA
